# IFI44

Organism: Homo sapiens
Source: Harmonizome dataset LINCS L1000 CMAP CRISPR Knockout Consensus Signatures
Set type: gene perturbation
Association: gene-gene associations by differential expression of gene A following perturbation of gene B
Measurement: gene expression by L1000 assay

interferon-induced protein 44.  (NCBI Entrez Gene Database, 10561)

Increased expression (250):
PEG3, XPO7, FBXO11, CLEC2B, IFI27, SPARCL1, ARID4A, PLP1, CHGB, CLCA4, TFF3, TSPAN7, ASCL1, CDC20, COL15A1, PLAT, OGN, DLK1, DCN, MSX1, LAMA2, SFRP4, ABCA8, LUM, CD200,
CDH1, FCGBP, GREB1, FRZB, CXCL12, SCNN1A, PODXL, GPM6B, CEACAM1, ID3, C7, COQ8A, TMEM230, RARRES2, LGALS13, PLN, GUCY2C, COL3A1, ANK2, DMD, CXCL14, ITGA6, ADH5, NID1, RANBP9,
ESR1, EDNRB, STMN2, MYBPC1, OLFM1, CLIC5, SELENOP, PTPRZ1, HERPUD1, GULP1, UQCRC2, MEN1, FGL2, SLC16A1, SRSF1, STOM, HEY1, ECM2, DCTN4, DMAC2L, CA4, S100B, PUDP, FABP4, MECOM,
CPM, THBS1, YIPF5, ALDH1A2, RSAD2, TFDP1, MTUS1, EGR3, ISG15, LAPTM4B, CASP1, SPINK5, PEX2, CCNE2, RET, IGF1, U2AF1, MARCKS, ARL6IP1, PKIA, NPM1, SST, PRNP, ITIH5, NLGN4X,
S100A7, BANK1, FBN1, COG7, CKS2, ADH1B, PTCH1, PTGER3, CA2, CARHSP1, EXOC5, MATN2, ABCG2, PSMD10, PSMA3, FXYD6, THBD, KHDRBS3, ID4, F13A1, MUC5B, SKIC8, GPC3, P2RY14, MARCHF3,
CD93, PIGC, TMEM50B, CILP, PTPRN2, LRRC17, SCAMP1, COL14A1, CYP26B1, NUDT21, TOX3, MRPS18B, SNX7, RGS5, BDH2, MAGT1, BPHL, IFIT1, PRRX1, IL6ST, FILIP1L, HSPD1, LCP1, EEF1A2, FGFR1,
OLFML3, RBBP4, FERMT1, NFATC3, ETS1, LPAR6, ASPN, ASH2L, THBS4, CCNA2, FABP5, ATG5, SPARC, TMEM14B, BTK, ACTA1, MS4A12, EMCN, SLC39A6, CALD1, LGALS3BP, ENPP2, COMMD10, NR2F2, CPE,
PDGFRL, MEF2C, IVNS1ABP, AOC1, CCNG1, CLIC1, PTGIS, SERPINF1, KLF6, ASNSD1, PBK, CACYBP, HSD11B2, CALCRL, PDLIM3, SRSF5, SEMA3G, CEACAM5, MKNK2, CYTIP, CHRDL1, ANXA6, RAB1A, IL10RB, TNNC1,
TIMP3, EMP2, BST2, SDHD, IFITM1, MMP12, SEMA3B, ATP6V1B2, CALCA, TXNIP, APLP2, CAV1, GASK1B, GDE1, MAP2K6, CAPN3, MYOT, PRPH, NDN, ITGA2, SLC38A2, GNAI3, ZNF207, RCAN1, CSNK1A1,
HPGD, PSAT1, CD53, ACKR3, KLHL23, SLC26A3, TMEM100, RCBTB2, RNASET2, PSMA1, TRAM1, CRYZ, PALMD, SERPINA5, MEG3, SELE, FBLN5, PDIA3, MOB4, SLC39A14, ENPP1, TPM3, CD164, S100P, MAB21L2

Decreased expression (248):
SOX9 SSBP2 BASP1 KRT7 VTCN1 CHI3L1 MMP7 MT1X S100A8 KYNU KANK1 G6PD RPS4Y1 CYP1B1 TPSAB1 PXDC1 KCNJ16 HSPA1A TGFBI NOTCH2 RRAGA TGFA PIEZO1 S100A11 HIP1R
ACSL1 MT1G COL9A2 STK26 ALCAM IPO13 KRT5 KDM5D SPOCK1 CRYBG1 KRT14 GNAS DIPK1A ADO ZSWIM8 FN1 PDLIM4 SPATA20 AKR1C3 SLC2A6 DGKZ PPP1R3C TIMM22 MYO6 ABCC1
PDGFC TSPO SFN PFKP SLC38A1 CDR2L CA12 H2BC12 GTPBP1 LGALS1 SERPINB2 YTHDF1 KRT17 CYFIP2 BHLHE41 SLC4A2 OSBPL10 COMT GALNT7 NOTCH2NLA BCR HMGCS1 CRP LDOC1 SDC4
CD9 LTBP2 GGT1 EIF1AY MT1E TLN1 PTPRK TNIK PAN2 PLXNB2 WDR13 WDTC1 TLK2 HMG20B HMGCS2 SLC7A8 WBP2 SC5D MAP7 NPAS2 MAGEA3 RABEP2 MT1H EXOSC4 FTH1
CORO1B ERBB2 TXLNA NAPA MED13 KRT18 ARF3 ZNF580 NIBAN1 DGCR8 TPST2 AUTS2 SF3A2 ITGA5 DNAJB2 TRIM29 APMAP DDAH1 FTSJ3 PXN STC2 GARS1 FAM117A TEX2 CTPS1
SLC25A1 TPD52L1 MAGEB2 UCP2 TM4SF1 TM4SF4 DROSHA COPS7A SIK1 MT1HL1 SMAD7 BHLHE40 DGKD EHHADH BCL3 PMP22 SCPEP1 NACC2 FASN FUCA1 ZBTB16 JUNB CRYM MLF2 PRAME
ACO1 ITGA3 SQLE LSS TNK2 LAMA5 TNIP1 REG1A PBXIP1 SMURF2 P4HTM TNFAIP8 NCDN APBA2 TYMP GPNMB PDGFA WNT5B BIK SDC3 EPB41L4B RELA DNAJC2 DRAP1 KIAA0930
UCHL1 ADRM1 SERPINI1 KLK5 PLAAT3 FPR1 GRINA MYB NKX3-1 ORAI2 TMEM158 CAMTA2 LCN2 PLXND1 RBCK1 CITED1 UGT2B28 FADS3 TUFT1 AGRN GSTP1 TIMP1 BGN HMOX1 WWC1
SLC7A11 TRIB3 SPHK1 BLNK SNRNP70 TRIB1 SORBS2 GSDME EHD1 PLAAT1 PKP1 PRKCSH PARP8 SLC3A2 PIP5K1C PPDPF EHD2 AQP9 PGAP3 LIMD2 CP HOXC10 TDO2 AGO3 IGFBP1
EPHB6 CHST2 BCL2L1 ITGB4 DDX3Y TNFRSF1A SLC35A2 APOD VPS51 ATP6V0E2 CHRM3 SMG7 TGFB1 TCIRG1 MT1F BBLN OPLAH JADE1 KRAS RNF19B GTF2IRD1 KCTD5 MARCHF8

Link: https://ncbi.nlm.nih.gov/gene/10561
